# IRX6 SIRNA BT549 HUMAN GSE79586 RNASEQ DOWN

Organism: Homo sapiens
Source: ChEA3 benchmark signatures
Content: genes that go down after a single transcription factor is knocked out, knocked down or overexpressed (GEO study)

Genes (131):
ITGA3 RPL11 INA DST MAT2A PALM2AKAP2 TENT5A PARP1 FLNA CDCP1 FDFT1 CLDN1 HSPB1 LARS1 NAMPT CLMP PKM ACTN4 PFKP B4GALT1 IRAK1 UBR4 CD44 MT-CYB TOP2A
PYGL UAP1 FDPS SLC25A37 DFFA TRIM56 MSN UCHL1 RBM39 GARS1 CXCL5 TUBA1A STC2 HMGA1 SAMHD1 PRUNE2 TRIP6 ETS2 COL12A1 WARS1 NIBAN1 SLC22A5 GNAS TUBA1C CTSB
RAB27B ERRFI1 AARS1 CTSL SACS EPAS1 GAPDH TMEM123 CYBRD1 SERPINE2 LMNA HOOK1 COL5A2 IPO5 TXNRD1 CD109 DYNC1H1 SUMF2 TMSB10 DOCK5 CSE1L BCAR1 GNB1 CNN3 MT-ATP6
THY1 ACTG1 MMP14 ABL1 PRKCA RPS2 MT-ND5 MT-CO1 MT-ND1 YBX1 P3H2 RPL8 CAV1 MACF1 FTL HSP90B1 ATN1 NRDC CALR PSAT1 PGD TM4SF1 PTPN11 LOX IARS1
FOSL1 ASPM FSTL1 SMG1 CAPN2 COTL1 PDXK SLC39A14 EIF4A3 MT-ND4 CCNA1 SOD2 AHNAK2 PRKDC CTNNAL1 DDIT4 TPM4 NOMO2 MT-ND2 CXCL1 XPOT FADS2 HMOX1 FADS1 DPYSL2
IGFN1 YARS1 TAGLN2 ATP1A1 ACTB HSP90AA1
